Gene set: CPC004 VCAP 6H-amoxapine-10.0
Species: Homo sapiens
Database: Enrichr library LINCS L1000 Chem Pert
Set type: genes differentially expressed after treatment with a drug or compound
Resource: https://clue.io/

Up-regulated or higher (44):
ZWINT, ALG8, C14orf93, CBFA2T2, FGA, EP400, ELAVL4, BMP7, HRH3, PTPRJ, CCL18, CA12, ATP2A3, IFNA2, HHLA1, EHMT1, MSH6, ARHGAP28, NOTCH1, CALM1, CDH2, LRPAP1, GNB5, CDK2, ZXDC,
NXT1, CLTA, BUB1, CLCN7, CD80, DNAJC9, H4C4, BATF, DCTN5, ADH5, NAXD, CIZ1, OLFML2B, DSG2, CHRDL1, CACYBP, NPRL3, BCR, ZWILCH

Down-regulated or lower (18):
APOA1, BEX4, BNIP3, CRTAP, CYSLTR2, GATA3, HTR2C, HTR3A, IFNA14, ITGA2B, MGRN1, MTCL1, NTRK2, OR1D2, PNMA2, SLC27A3, STK38, TAFAZZIN
